Butorphanol-(+)-Tartrate
Homo sapiens, Enrichr library LINCS L1000 Chem Pert Consensus Sigs

Set type: genes differentially expressed after treatment with a drug or compound
Resource: https://maayanlab.cloud/sigcom-lincs/#/Download

Up-regulated or higher (247):
PI3, PLA2G2A, LST1, POR, CALR, PRDX4, CD1C, UST, KRT17, SERPINA3, NPL, AEBP1, AQP9, COL18A1, CX3CR1, DUSP5, HS3ST1, PLAU, NPR3, PDLIM5, RSAD2, LYZ, CCL4, S100A9, HLA-DRA,
FSCN1, LILRB2, NDNF, AQP3, BICC1, GATA6, MUC16, ZDHHC11, SCGB2A1, CDC14B, PAK1, CD4, ITGBL1, EIF1AY, CD1E, CASP1, CLEC7A, CLDN3, COMP, TLR2, DPYSL3, BGN, ALDH1A1, FPR1, GLUL,
HSD11B1, NR4A2, HIP1, IL10RB, YWHAE, COL10A1, CD14, BHLHE41, DEFB1, ADIPOQ, SCGB2A2, FGFR3, CLEC5A, DSC3, DHRS9, ADA2, GIMAP6, RNASE6, CYTH4, CSGALNACT1, F13A1, MAFB, NDFIP1, ENPP1, ELK3,
IFIT3, SLPI, KLF2, DDX3Y, APLP2, TBC1D9, ST8SIA4, CCL1, RHOBTB3, MYO1B, NFKB2, DKK2, PSAT1, TNNT1, SRC, PLTP, RBP4, KDM5D, THBS1, HEPH, SPAG6, CD1B, FCER1G, MUC4, EGR2,
GSTO1, CFAP298, CLDN1, SLF2, MAP7, SCGB1A1, FCGR2B, ACTC1, CES1, AIF1, TPSAB1, DCN, MYRF, CRIP1, NR4A1, SSX1, RELB, SIRT3, NFATC3, UPK1B, ALOX5, CXCL3, ADAM28, TAF9B, NTRK2,
CSTA, TPK1, SPON1, GSDMB, ZBTB20, MMP1, CYTIP, CPB1, LRRC15, FPR3, TPSB2, TDO2, F2RL1, CTSS, CALCRL, COL5A2, CCN2, KIF14, AQP1, NCF2, GBP1, TOX3, TYROBP, MMP10, IFT57,
SELL, CXCL10, ID4, NAT1, MARCKS, DAXX, IL13RA2, TNFAIP6, IL18, C1QTNF3, EGFL6, CYP1A1, ABHD2, ACOT9, PALMD, MMP3, ACKR3, RYR1, SCGB1D2, INHBA, FERMT1, CEBPA, TLR4, NFE2L3, MEF2C,
IFITM1, CSTB, COX7A1, GNAI1, AGR2, MCOLN1, CD40, KLF6, LBP, PON3, SIGLEC1, TCF4, TNFSF10, HLA-DQA1, DUOX2, CYP2A6, MERTK, PTH2R, CYP1B1, FCGR2C, VCAN, SCD5, IFIT1, SLC27A2, PCK1,
ESR1, BPHL, CEACAM5, MYCL, MAGT1, CXCL5, CD1A, TLR1, PDPN, IL2RG, TKTL1, OPHN1, SFRP4, PGGHG, HOXC6, GAS1, MSLN, SPR, MXRA5, TSPAN8, PLPPR1, CCR2, CPVL, GIMAP4, DRC9,
EXOC5, CYBB, RHOB, MLLT3, CEACAM6, LACTB2, CASP10, AMACR, SNX10, CCL8, DAPK1, SOD1, MYO1D, PDE4B, SELENOP, F2R, S100A8, HLA-DRB1, NLRP2, CARMIL1, PTPRN2, SNAP25

Down-regulated or lower (241):
A2M, ACAT2, ACSL3, ADAM9, ADAMTSL3, ADCY1, AKR7A2, ALDH7A1, ANK3, ARHGAP29, ARL6IP5, ARMCX1, ARPP19, ASPH, ATP1A1, ATP8A1, BACH2, BAG3, BCL11A, BLNK, BST2, C2CD5, CAB39, CAMK2N1, CAST,
CD19, CD79A, CD79B, CD81, CD9, CD96, CDC20, CDH1, CDH6, CFLAR, CHMP4A, CHRDL1, CLK4, COCH, COMT, COX7A2L, CRABP1, CREB1, CRELD2, CRNN, CTSH, CX3CL1, CXCL12, CYFIP2, DDIT3,
DDX47, DDX49, DENND2D, DGKD, DLC1, DNAJA3, DNAJB6, DST, DYRK3, ECM1, EDF1, EMP2, ETFA, ETNK1, EXT1, FAM13B, FAM234B, FASN, FBN2, FBXO11, FCMR, FKBP1A, FLT3, FOXF1, FSTL1,
FXYD3, G6PD, GADD45A, GOLT1B, GPM6B, GPR18, GSTM3, HEBP1, HERC1, HERPUD1, HILPDA, HIRA, HNRNPA1, HPGD, IDI1, IGFBP2, INTS13, ISG20, ITFG1, ITGAE, ITPKB, JARID2, KAT2B, KLK12, KRT18,
KRT8, LCK, LDHB, LGALS3, LHFPL6, LIMCH1, LOXL2, LTA4H, LXN, LYPLA1, MAP2K1, MAP2K5, MAPK1, MATN2, MBP, MEIS2, MGLL, MGP, MIA2, MKNK2, MLPH, MMD, MOAP1, MREG, MRPS2,
MRPS35, MSRA, MT2A, MTMR1, NAV2, NCALD, NEBL, NETO2, NFKBIE, NGRN, NR2F1, NUSAP1, OLFML2A, OPN3, OSBPL9, P2RX5, PAX5, PCLAF, PCP4, PDZD2, PEG10, PHACTR1, PHLDA1, PIK3C2B, PIK3CD,
PIK3R3, PIP4K2A, PITPNC1, PLAT, PLCB1, PLEKHA5, PLEKHJ1, PLIN2, PLK2, PLPP3, PNMA2, POLG2, PPP1R16B, PPP1R3C, PPT1, PRKAR2B, PRPF4, PTCH1, PTDSS1, PTK2, PTPRM, PTTG1, PYROXD1, RAB38, RAD23B,
RAP2A, RASSF2, RBM34, RFTN1, RGS5, RIPOR2, RNF167, ROBO1, RPS6KA2, SAP30, SFRP1, SGCE, SH3BP4, SH3YL1, SIDT2, SLC12A2, SLC25A36, SLC2A1, SLC4A1, SLC5A6, SLC7A1, SLC7A5, SLCO2A1, SMAD3, SMURF2,
SNCA, SNRNP25, SOBP, SPRY2, SPRY4, SRPX, SSBP2, STAT3, STOM, STRAP, STXBP1, SYNM, TCL1A, TFRC, TIMM13, TKT, TMED3, TMEM158, TNFRSF21, TNS3, TOB1, TPBG, TRIB3, TRIM16, TRIM2,
TRIM37, TYR, UBL3, UBR7, UPP1, VAMP1, VEGFA, VLDLR, WASF1, WASHC4, WBP11, ZFP36L1, ZHX2, ZMAT3, ZMIZ1, ZNF91
